Experiment: SOX17 OE HUMAN GSE10809 CREEDSID GENE 151 DOWN
Species: Homo sapiens
Database: ChEA3 benchmark signatures
Content: genes that go down after a single transcription factor is knocked out, knocked down or overexpressed (GEO study)

Genes (349):
AARS1, AASS, ABCE1, ABRACL, ADH5, ADSL, AKIRIN1, ANP32E, APEX1, ARMCX2, ASNS, ATF4, ATIC, ATP5F1B, ATRAID, AZIN1, BEX1, BEX2, BOD1, BOLA3, BUB1B, BZW1, C1QBP, CACYBP, CASP3,
CAV1, CBR1, CCNB1IP1, CCT2, CCT3, CCT5, CCT7, CD24, CDC123, CDCA7L, CDK2AP1, CDK4, CDKN3, CEBPZ, CENPW, CHCHD1, CHCHD2, CHCHD3, CIAO2A, CKS1B, CMSS1, CNBP, CNIH1, COX5A, COX7B,
CPSF3, CRIPTO3, CSRP2, CTBP2, CYC1, CYCS, DACT1, DANCR, DAZAP1, DDX1, DDX21, DDX39A, DEK, DHX15, DKC1, DLGAP5, DNAJB6, DNMT3B, DPM1, DPPA4, DPYSL2, DUT, EBPL, EEF1B2, EEF1E1,
EIF2A, EIF3E, EIF3M, EIF4A3, EIF4H, EIF6, EMG1, ENOPH1, ERH, ESRG, EXOSC8, FBL, FDFT1, FZD7, G3BP2, GAL, GARS1, GAS5, GCSHP5, GGCT, GINS1, GLO1, GMNN, GNL3, GOT2,
GPC4, GULP1, H2AZ1, HAT1, HAUS1, HINT1, HK1, HLA-DPB2, HMGB1, HMGB3, HMGN2, HMGN3, HMMR, HNRNPA2B1, HNRNPC, HSP90AB1, HSPA5, HSPA9, HSPE1, IARS1, ID1, ILF2, IPO7, IRF2BPL, ISCU,
ITM2B, JARID2, JTB, KARS1, KPNA2, KPNB1, L1TD1, LDHA, LDHB, LIN28B, LRRC47, LSM6, LSM7, MAD2L1, MAD2L2, MAL2, MAPK6, MCM2, MCM3, MCM6, MCM7, MDH1, MGME1, MGST1, MIF,
MIR1244-3, MMADHC, MORF4, MRFAP1, MRPL10, MRPL15, MRPL16, MRPL3, MRPL32, MRPL36, MRPL42, MRPL51, MRPS17, MRPS21, MRPS24, MRPS30, MRPS35, MSH2, MT-CO3, MT-ND3, MT1H, MT1HL1, MT1X, MT2A, MTHFD1,
MTHFD2, NAA50, NACA4P, NAE1, NANOG, NAP1L3, NARS1, NDUFA1, NDUFA12, NDUFB1, NDUFB5, NHP2, NME1, NOC3L, NOL11, NOLC1, NOP10, NOP56, NOP58, NPM1, NSA2, NTS, NUCLEOLIN, NUP37, ORC3,
PABPC4, PAICS, PARP1, PCBP1, PCNA, PDCD10, PEBP1, PFN2, PGAM1, PGRMC1, PHB1, PHB2, PHC1, PHGDH, PIMREG, PLS3, PMAIP1, PNP, POLR2G, POP5, POU5F1B, POU5F1P3, POU5F1P4, PPA1, PPIL1,
PPM1B, PPP1CC, PPT1, PRMT1, PRPS1, PSAT1, PSMA4, PSMD14, PSMG2, PTGES3, PTMA, PTMAP5, PTPRZ1, PTTG1, RAB13, RAB34, RAB5A, RAD51AP1, RAI14, RAN, RANBP1, RARS1, RBPJ, RCC2, RCN2,
RFLNB, RLIM, RMI2, RND3, RNF138, RPA3, RPL22L1, RPL24, RPL26, RPL29, RPL36A, RPL39, RPL8, RPLP0P6, RRAS2, RRM2, RSL24D1, RUMY4, RUVBL1, SALL2, SEC31B, SEPHS1, SERBP1, SET, SETP4,
SF3B5, SFRP2, SINHCAF, SLC39A10, SLC7A3, SLIRP, SMIM26, SMS, SNHG1, SNHG14, SNHG19, SNHG6, SNHG8, SNRPB, SNRPD1, SNRPD3, SNRPF, SNRPG, SNURF, SOX2, SPP1, SRP9, SS18L2, SSB, STIP1,
SUMO1, TALDO1, TARS1, TCEAL4, TERF1, TFRC, THY1, THYN1, TIMMDC1, TKT, TMEM126A, TMEM135, TMEM167A, TMSB15A, TMX1, TOMM5, TOMM6, TOMM7, TRMT112, TRMT5, TUBB2B, TUBB6, TXNDC12, TXNDC5, UBA2,
UBE2E3, UBE2S, UCHL1, UGP2, UNG, UQCRFS1, UQCRH, UQCRQ, USO1, USP44, USP9X, VASH2, VCAN, VSNL1, WDR12, XPO1, XPOT, XRCC5, YWHAG, YWHAQ, ZFAS1, ZFP42, ZRANB2, ZWINT
